Organism: Homo sapiens
Source: Harmonizome dataset LINCS L1000 CMAP Chemical Perturbation Consensus Signatures
Set type: small molecule perturbation
Association: gene-small molecule associations by differential expression of gene following small molecule perturbation
Measurement: gene expression by L1000 assay

Increased expression (282):
PIWIL2, ASTN2, OPRPN, KIF16B, ECE1, SRPX, CATSPERG, UFM1, CTNND2, CCDC70, NR4A2, ETV3, NT5M, PCDHGA1, SGCE, EGFR, PDGFD, PTPRZ1, DTNA, ANGPTL7, PGF, WNT1, SLC25A42, SPATA6, CAV2,
OR2H2, ESRRB, CCNJL, ADAMTSL2, GRIA4, KLK14, CRABP2, CLPP, PRKN, SYNPO, ACVRL1, FZD9, NYX, KLK15, ABO, NRG2, SLC9A2, CDH5, PIGR, RYR1, RBMS3, SPRY2, DENND2A, RPL23AP32, KCNE1,
RHOBTB3, PLEKHA4, TFPI2, SEMA3G, CXCL14, KLF15, PHAF1, OSBPL7, CHRNA9, NLGN1, NRCAM, NR5A1, SDHA, TRPM8, STEAP1B, TRIM9, SCNN1B, GOLPH3, NXPE3, SULT1B1, ITGA7, PHKG1, MAP2K7, PRLH, FMNL1,
JAM2, IL17B, ARR3, MAP4K1, IL36R, MBTD1, RAMP3, APOBR, TNFRSF10B, DCHS1, EYA4, AGL, S100A11, ADAMTS3, PTCH1, KCTD3, SHH, CTSW, FBN2, FLRT3, EFNA2, DDX11, PLAT, ACSM1, NEUROG3,
RPL13P5, SCN7A, SCRT1, A4GNT, SLITRK5, SHMT1, FZD2, PPY2P, CPB1, MSH4, POU3F3, MIA, PCSK7, CST5, EDNRB, TTC38, SPI1, ACSS3, ALLC, NECAB3, EFHD2, WWC1, SLC22A13, TSPAN12, HGF,
KLHL4, NPPC, POLR1B, CNIH3, ALOX12B, SNRPB, SLC1A7, NGFR, DBH, INPP5K, CC2D1A, PRDM8, LRRC3, TPSD1, NEUROG1, FOXD3, GRIN2D, NFIB, FNDC8, ATP4A, LHX5, SACS, REL, CYP11A1, FOXP3,
HSF4, ENTPD5, DPM2, ANOS1, FABP7, RGS6, FYN, CDH18, SIGIRR, EBI3, KCNQ2, SLC35A3, NLGN3, AQP7, LIMD2, NRIP2, C1orf56, WSCD1, OXTR, GBX1, SSTR5, TEF, HSD3B1, CCIN, EPCIP,
PFKFB1, GTF3C4, NPFFR1, DRG2, FUBP3, SEC14L3, ACADL, HTR1A, WWTR1, TPI1, HKDC1, ATP8B1, FOXD2, GGT5, PLAAT3, LHX2, GZMM, FN3K, ACAP1, BPY2, GPRC5A, PCDHGC3, H4C7, MMRN2, CDH16,
OMP, ZNF219, CHSY1, LIFR, SEMA6A, OR10C1, ALX4, LYL1, UPP1, TLX2, CCDC40, FABP5, GRTP1, HOXA7, POLR3G, CST2, MAP3K13, SLC6A7, TEX28, PEG10, PTPRS, CNN3, EBF2, HDAC4, ADGRL3,
KSR1, FBXW4P1, S100A10, TIMM44, CHRND, PIN1P1, ANGPT2, FKTN, PDGFA, DNAJC4, TRADD, INHBB, INO80D, RHBDL1, FGF4, HOXB1, NOC4L, MTRR, PITPNM3, MYH15, ZNF160, CUBN, MCHR1, SLC35F2, COQ8B,
KANK3, MSI1, ESR2, DPYSL2, NTN3, NCK2, ABCA8, SYCP2, SOX1, PRAMEF11, TNFRSF4, LAMA2, SYNJ2BP, ETNK2, HAPLN2, SLC27A6, SLC6A3, TH, FDXR, CRYBB2, HNRNPAB, CLEC1A, MVK, NOS2, TFAP2C,
CD3G, NAA16, GDAP1, MTUS1, CCR4, FOXN3, FBXW2

Decreased expression (222):
HSP90B2P ITGB5 STK25 PSMD1 DSP LGR5 GNB5 WNT2 DGKB CEL AGTR2 CNKSR2 DLGAP2 SLC35A1 WIPF2 C2CD2L GPNMB GIGYF2 SAMD9 GSTM3 KIAA0319 FZD5 RAG1 TCAF1 PASK
DYNC1I2 ZFY IGSF6 STX1A CUL4B TRAPPC6A RRAGA TRIM27 BCL11A CEACAM1 BST1 NDUFA10 TTTY15 EIF4E2 PPP1R7 SEC62 INTS8 BLNK SFRP4 ANKRD46 EFCAB14 TYW2 UBE2V1 LMO7 GAD2
PRKCB AMPD2 ERLIN2 ZFP36L2 CGREF1 MAGEA8 CHST1 SQOR ESRP2 MMP12 HINFP C3AR1 LIG4 FGF7 PKD1 FBXO46 RPS21 CCN6 MPP1 GPR6 EYA3 EED ITGBL1 DDHD2 DLX5
ANO3 SRF RBM4B CYP2E1 LLGL2 COMP DPY19L2P2 IAPP NALF2 PHF8 ASPN CLEC7A ITIH2 SULF1 CYLC1 ALOX5 RNF146 PTGIS RAF1 NOP10 NUP133 HMGCL RPL24 COL11A1 FOXA1
SYT13 TRIP12 PDE4DIP MS4A5 NSD3 TSG101 TMBIM1 NDUFS3 PGM1 KAT5 CSN1S1 ST18 LDB3 MACROH2A1 SMC4 SSH3 BTK PPP1R8 DIDO1 MITF LRRC47 PPIG ATP5MG ATP6V1B2 FTH1
RBM4 RPL32 OR7E24 CTAGE9 HDLBP RFC4 ATAD2B CBR1 BDH1 ZKSCAN4 PIK3R4 TUBB1 CDC40 SRRM1 BCL2A1 WBP1L DYNC1I1 PLSCR1 SNX2 ELK4 LRRC15 CCR2 TMPRSS4 TDP2 CABYR
MYLK RUFY1 KLHL26 RPS15A APOL1 SGCD SPP1 C14orf132 ZNF75D POLR3B BUB1B KRCC1 TBC1D1 MPL HGD SOX4 FGA KDM5D PTPRO CACNA1H CCDC81 ZBED5 CNKSR1 APOA2 PHACTR1
ANO1 MAN1A1 NOL4 CMTR1 ASH2L TMEM168 PPP1R10 DUT SIAH2 NUMA1 GUCY1A1 RAMP1 CPT1A PPP1R3A TALDO1 IFNA4 LY6G6D RBM5 ENTPD3 MYB AIP USP9Y DHX35 ZNF767P IFNA10
STYK1 NCOA3 UBE2W APOH SERPINE2 INPP5A TSPOAP1 AP3M2 CYP2C9 CFLAR PAPSS1 STX7 LEFTY1 CSDE1 POLQ CCR5 MAPK14 PPWD1 TLR1 DLK1 PLA2G7 MBD4

Set: BRD-K01067435
